# GLI3

Organism: Homo sapiens
Source: Harmonizome dataset CM4AI KOLF21J CRISPRi Gene Perturbation Atlas
Set type: gene perturbation
Association: gene-gene perturbation associations by differential expression of gene A following perturbation of gene B
Measurement: gene expression by RNA-seq

GLI family zinc finger 3. This gene encodes a protein which belongs to the C2H2-type zinc finger proteins subclass of the Gli family. They are characterized as DNA-binding transcription factors and are mediators of Sonic hedgehog (Shh) signaling. The protein encoded by this gene localizes in the cytoplasm and activates patched Drosophila homolog (PTCH) gene expression. It is also thought to play a role during embryogenesis. Mutations in this gene have been associated with several diseases, including Greig cephalopolysyndactyly syndrome, Pallister-Hall syndrome, preaxial polydactyly type IV, and postaxial polydactyly types A1 and B. [provided by RefSeq, Jul 2008] (NCBI Entrez Gene Database, 2737)

Increased expression (264):
TMPRSS11A, GRXCR2, TM4SF20, SH2D6, TKTL1, FFAR4, MBD3L3, SSMEM1, CIITA, LYNX1, ARSF, TRIM73, HGD, DGAT2L6, TRIM15, AGTR1, UCN, USP26, CHRND, SCG2, SLC26A9, ROBO4, SDR9C7, HCRTR1, TNFRSF6B,
AKR1C2, REN, RFPL2, BMP5, LGALS4, TSHZ1, ATP1A4, RTP3, GPAT2, STAP1, ALDH8A1, CCDC87, RNASE6, BTBD19, ATOH8, MUC22, RFX6, SUSD2, BIRC7, SFTPB, F7, RPL3L, C1orf146, MS4A15, SPNS2,
SPP2, FABP12, GNG13, PRSS21, CATSPERH, RHCG, ELOVL3, STX11, C1QTNF9B, TMPRSS3, ACSL6, WDR64, TNFSF8, TMEM40, BDKRB1, DOK7, MGAM, HBG2, OTOS, SMIM31, MYMK, ACP4, TEX46, ITPRID1, CFAP97D1,
CBLIF, TBXT, GUCY1A1, KMT5A, DDC, DOK2, SMTNL1, LDHAL6B, CD79A, IL31RA, DMP1, OAS2, PCDHA5, SAXO3, RLBP1, OR2A25, SIX1, COX4I2, ULBP1, TMCO2, CCDC92, HTR3B, F5, GATA4, NPIPB8,
PLEK2, MS4A13, MYOC, OR2L2, GLP2R, AWAT1, TLR8, TMPRSS11F, FADS6, HSD17B13, MAMDC4, HHLA2, SPATA31E1, S100Z, QNG1, ADAM2, CALHM3, SLC6A17, F2RL3, TRIM50, CST1, AMIGO1, AMER3, STMND1, ECM1,
ACSM5, SLFN12L, BARHL2, GP1BB, KCNK7, IGFBP4, DUOX2, CNTF, EMP1, DRD5, BAHCC1, SLC25A39, TSPAN19, KLHDC1, KCNA2, ESPNL, ADAM18, CNR2, ETV3L, NPY2R, ZNF831, LRRC26, GSC2, MOS, IFITM5,
COL17A1, ZCCHC12, EGR2, RIPPLY2, ANKRD55, DLX2, DLX5, PRTN3, F13B, SLC38A8, CFP, BPIFC, IRX1, HES7, C5orf46, NLRP9, ZNF396, SOX30, PARP15, CD8A, ABCD2, GPRC5D, PADI6, ANGPTL6, TMPRSS13,
TTC36, PPP1R3G, TRPM5, WNK4, CTAG2, RHOJ, MLC1, GH2, HRG, PSD2, FAM81B, LST1, AMIGO3, MPZL2, IFI16, RASD2, MEPE, C6orf118, SHBG, AASDH, KASH5, OXER1, ZNF446, CA1, FLYWCH1,
POFUT1, EIF1AD, TNFRSF8, MAN1A1, GPATCH1, COL10A1, RFX1, CHRNE, PCM1, ARIH2, ADRM1, ABHD11, C1orf56, RPS6KL1, GCLC, GATA2, TNFSF4, CDC25B, RGS10, ATP9B, SLFN12, NOTO, LILRB3, MTMR4, FAM110D,
DIO1, CCDC159, KLK4, TMEM215, BCAS4, FAM186B, RRH, MMP19, MAGIX, EPHX3, RAP2B, PSMD13, EXOC6B, ARHGEF19, TNFAIP8, NETO2, NCLN, SDAD1, TEDC2, SNX32, YTHDC1, RAP1A, IGF2BP3, UBE2V1, STAM,
FGD6, SMOC2, SLC25A6, TMEM234, CLU, PELI1, CTNNA3, KCTD8, CCN2, UBALD2, UBQLN4, DPH5, CCDC85B, ZNF611

Decreased expression (131):
RASSF6, PRR29, RUNX3, PHOSPHO1, PRRT1, DUSP26, PCDHB14, EXOC3L1, TMEM132D, GSTT2, TMC2, EMCN, ACSM3, AKR7L, GABRG1, ARGFX, ASCL3, NOS3, RAB4A, ADGRF5, ABCA10, HIGD1B, CATSPERT, C11orf96, PTGS1,
PTGER4, MUCL3, RAB36, GRAMD2A, CDC42EP3, PNMA8B, TGFB3, MEIKIN, MYH7B, C17orf107, HPD, SNPH, VSIG1, CDH12, LOC124904542, PTK2, PSME3IP1, DNAJB2, FAM3B, H4C3, SNX3, VWDE, ID1, CLTRN, SLC37A4,
CA14, GREM2, SGK3, TADA2A, TRAM1, ZFAND2A, GNAL, TMEM267, PMAIP1, CENPW, TMEM167A, SLC15A2, ZC3H12A, PROKR1, TEK, IKBIP, ADGRE5, EXO5, RFX7, ANKDD1B, HSBP1L1, CORT, MYBPC1, MED9, POLDIP2,
ADCYAP1R1, EMID1, PA2G4, COL14A1, RUNDC1, YBX3, RAP1B, ANKRD37, GLB1L2, IER3IP1, NEGR1, IFIH1, VPS28, ABCB5, NDNF, DRC8, SPP1, RAB3B, XPNPEP1, TXNDC17, AP3S2, FAIM, ZNF674, TMEM183A, FDFT1,
RHOA, LENG8, EMG1, TUT7, SLCO1A2, UNC13B, MTMR7, DCUN1D3, PPP1R3F, PDK3, OBSCN, SELENOH, POLRMT, ARL5B, SHMT2, GMNN, FAM133B, DOCK9, H4C4, FUZ, DCTN4, AARD, C12orf76, ATP6V0C, GMPPA,
ATP6V1A, TDP2, CIAO2A, ACSM6, INPP5J, PRR14
